Gene list: BRD-K55127134_-666_MCF7_24.0_h_10.0_um
Species: Homo sapiens
Database: Harmonizome dataset LINCS L1000 CMAP Signatures of Differentially Expressed Genes for Small Molecules
Set type: small molecule perturbation
Association: gene-small molecule associations by differential expression of gene following small molecule perturbation
Measurement: gene expression by L1000 assay

Increased expression (82):
1060P11.3, AAMDC, ACAT2, ADD3, AGR2, AKAP12, AKAP8L, ALDOC, ANO10, ANXA3, AREG, BACE2, CCNG2, CD47, CFB, CST3, CYBRD1, CYP51A1, DACH1, DDIT4, DHCR7, DSP, DUSP4, DUSP6, FADS1,
FBN2, FBP1, FDPS, FHL2, FST, FUT8, FZD7, GAA, GALNT10, GALNT6, GAS6, GNPDA1, GRN, GSTM3, HMGCS1, HMOX1, HOMER3, IDI1, INSIG1, LDLR, LSS, LTBP1, MDK, MLPH, MSMO1,
MVP, MYB, NPC2, PDGFC, PDLIM1, PGLS, PLK2, PTX3, PYGL, QPRT, RAP1GAP, RHOB, RHOBTB1, RPL37A, RPS11, RRAGD, SCD, SFN, SLC2A6, SMYD3, SOX9, SQLE, SQSTM1, ST6GALNAC2, STXBP1,
TFF3, TIMP1, TSKU, TSPAN8, VGLL4, WIPI1, ZNF91

Decreased expression (47):
- ZNF395 (zinc finger protein 395)
- FGFR3 (fibroblast growth factor receptor 3)
- HSPH1 (heat shock protein family H (Hsp110) member 1)
- ARHGDIB (Rho GDP dissociation inhibitor beta)
- HLA-DQA1 (major histocompatibility complex, class II, DQ alpha 1)
- TCF4 (transcription factor 4)
- NLRP2 (NLR family pyrin domain containing 2)
- RGCC (regulator of cell cycle)
- GABRP (gamma-aminobutyric acid type A receptor subunit pi)
- BIRC5 (baculoviral IAP repeat containing 5)
- PTGER4 (prostaglandin E receptor 4)
- GTSE1 (G2 and S-phase expressed 1)
- HLA-DQB1 (major histocompatibility complex, class II, DQ beta 1)
- XPO7 (exportin 7)
- ASPM (assembly factor for spindle microtubules)
- ESPL1 (extra spindle pole bodies like 1, separase)
- ENPP2 (ectonucleotide pyrophosphatase/phosphodiesterase 2)
- TMEM47 (transmembrane protein 47)
- NEK2 (NIMA related kinase 2)
- EPAS1 (endothelial PAS domain protein 1)
- MAGEA3 (MAGE family member A3)
- S100A8 (S100 calcium binding protein A8)
- CCNA2 (cyclin A2)
- HOPX (HOP homeobox)
- FOXM1 (forkhead box M1)
- IGHD (immunoglobulin heavy constant delta)
- PLK1 (polo like kinase 1)
- KIF20A (kinesin family member 20A)
- ADH1B (alcohol dehydrogenase 1B (class I), beta polypeptide)
- CDCA8 (cell division cycle associated 8)
- ADM (adrenomedullin)
- ATAD2 (ATPase family AAA domain containing 2)
- GBP1 (guanylate binding protein 1)
- SLC7A5 (solute carrier family 7 member 5)
- IGL (immunoglobulin lambda locus)
- RRM2 (ribonucleotide reductase regulatory subunit M2)
- CALD1 (caldesmon 1)
- GZMB (granzyme B)
- CD40 (CD40 molecule)
- MAGEA6 (MAGE family member A6)
- KIF14 (kinesin family member 14)
- KCNK3 (potassium two pore domain channel subfamily K member 3)
- UBR7 (ubiquitin protein ligase E3 component n-recognin 7)
- LMO3 (LIM domain only 3)
- MYBL1 (MYB proto-oncogene like 1)
- CDK1 (cyclin dependent kinase 1)
- MKI67 (marker of proliferation Ki-67)
